Layer-Specific Molecular Neocortical Astrocytes GSE111916 1
Mus musculus, Enrichr library RNAseq Automatic GEO Signatures Mouse

Study: GSE111916
Set type: genes differentially expressed between conditions of a GEO RNA-seq study

Up-regulated or higher (250):
Stk33, C4b, Hmgcll1, Calb1, Cntnap2, Aplp2, Hapln4, Gria3, Ephb1, Sowahc, Slc1a4, Olfml2a, Art3, Cyp4f15, Lyn, Lef1, Olfm2, Cyp1b1, Dhx33, Kitl, Dag1, Nkd1, Slc15a2, Pkdrej, Msx2,
Fmo1, Rbms3, Sox7, Pcdhgc5, Zfp781b, Zbtb34, Nupr1, Ptpn5, Glyctk, Slc35f1, Gabbr2, Lingo3, Slc12a7, Eno2, Camk2a, Mmd, Col9a1, Ecm2, Col5a1, Pgcka1, Lyrm4, Gpam, Ifnlr1, Atp1b1, Slc16a2,
Plxnb2, Tmem35a, Lama4, Elapor2, Nfasc, Grpr, Gm14400, Stt3b, Rgs5, Jph4, Polr3g, Gja1, Mef2c, Igsf3, Chst7, Sema6a, Pamr1, Slc7a11, Asb18, Htr1b, Msn, Colgalt2, Lratd2, Nrg1, Sh3bp2,
Rpl23a-ps2, Zcchc12, P4ha1, Grm3, Col23a1, Cyfip2, Cnr1, Mfge8, Amigo2, Faim2, Mylk2, Pkp2, Slc1a3, Lypd6, Acp3, Tspan6, Scel, Lrrn3, Lrig2, Cep128, 4930432E11Rik, Tnfrsf21, Lpcat1, Col16a1, Hacd3,
Pde3a, Ndc1, Bsg, Adgrl2, Mertk, Chic1, Spock2, Adgre5, Dkk3, Nipal2, Smc4, Rcan3, Ptn, Luzp2, Setdb1, Pcdhgb2, Septin8, Magi3, Prelp, Il17rd, Pik3r3, Egfl6, Pcdh18, Sp5, Canx,
Chrdl1, Cdh13, Gpm6a, Rdh10, Msmp, Ankle2, Tmem255a, Dpysl4, Eya1, Vldlr, Vnn1, Cltc, Ptger4, Tph2, Sv2a, Mxra8, Hs3st3a1, Pcdhgc3, Ddit4l, Rpl17-ps9, A2m, Prss56, Lama3, Ccnd1, Robo2,
Kif21b, Ranbp3l, Abcc1, Itgb1, Adcyap1r1, Naaa, Cand1, Pon2, Cd44, Fgfr3, Ap1s2, Gabbr1, Igdcc4, Slc23a2, Elovl7, Camk1g, Abca5, Gm15501, Susd6, Mmgt1, Creg2, Lrrc8c, Ptprk, Pou6f1, Col5a2,
Ganab, Cdkn2c, Duxbl1, Clip3, Nceh1, Hapln1, Megf10, Nfkb2, Fam13c, Ptgs1, Adcy3, App, Stat3, Bmpr1b, Ccdc80, Frmd4a, Pxdn, Gm2a, Hdlbp, Ddx3x, Slc25a45, Itm2b, Pcdhac2, Mamdc2, Elovl2,
Tnfrsf19, Rps15a-ps7, Ptprz1, Rasgrp1, Map9, Sema7a, Slc6a1, Frmd4b, Dpy19l3, Aqp1, Stat6, Eogt, Ephx1, Rab3gap2, Ackr4, Edem1, Icam1, Fmo2, Colq, Gm28437, Rspo3, Inka2, Ptges, Tspan13, Sft2d2,
Lgi3, P2ry12, Osmr, Ambra1, Fgd6, Sctr, Pdzrn4, Plagl1, F2r, Xk, Nptx2, Vcam1, Dio2, Tdrp, Epb41l4a, Olfm3, Arhgap18, Scg3, Fgfr2, Dcc, Slc25a34, Focad, Ints2, Lamp5, Dapk2

Down-regulated or lower (249):
Enpp2, Qdpr, Rpe65, Cacna1h, Ifit3, Ca10, Uqcrfs1, Il11ra2, Hba-a2, Prune2, Phyhipl, Hspb8, Il33, Jakmip1, Oser1, Tafa5, H2-T13, Tmem254, Cav1, Gm7993, Id3, Polg2, Rnase1, Smim10l2a, Cyp2j9,
Phyhd1, Lsm6, Serpinf1, Nrxn2, Ndrg2, Ndufb8, Kcnq4, H2-T23, Tprkb, Hmgn1, Plscr2, H2az2, Col1a1, Ackr3, Gm13736, Dtnbp1, Lgi4, Gadd45g, Ndufab1-ps, Mbp, Tom1l1, Arhgef28, Slc20a1, Gm9892, Gm9923,
Cmpk2, Ddo, Sparc, Gltp, Ppp1r1b, Gm10273, Gstt1, Trim6, Gm5776, BC064078, Ntn4, Gpx4, Alox8, Eef1akmt2, Ciapin1, Sirt3, H2-T7, Rida, Ndufs5, Pank1, Rnd1, Fez2, Rab4a, Plaat3, AC152063.15,
Spsb1, Pstpip1, Lhfpl4, Paqr6, Smdt1, Churc1, Hmgb3, Card19, Acat2, Id2, B3galt2, Rnf5, Shisal1, Srp14, Asphd2, Otud7a, Mettl3, Adcy8, Alas2, Leng1, Scd1, Chchd10, Stmn4, Kcnma1, Snx24,
Gnat1, Gm4491, Cyp27a1, Parvb, Id1, 2310022B05Rik, GM20678, Ubxn1, Ankrd40, Enho, Syt12, Tmem240, Ccl19, Or52n4, Opalin, Jade1, Aspa, Chchd7, Plekhb1, Higd1a, Plp1, Cuedc2, Pcgf5, Tle5, Timp4,
Lxn, Cntn2, Fis1, Ndn, Hmcn2, Pradc1, Cdk2ap1, Itgb1bp1, Sez6, Adrm1b, Zfhx3, Ndufa12-ps, Gpsm1, Pmvk, Mobp, Ramp1, Cables1, Gramd2a, Gm14288, H2aj, Hopx, Isca2, Glrx5, Cibar2, Lcat,
Dnai1, Gfap, Lmo1, Dock5, Dnai2, Sox1, Chchd2, Nxn, Xrcc2, Svbp, Pllp, Txn2, Gucy2e, Zkscan4, Bpgm, Phpt1, Ass1, Pla2g5, Ucp2, Sfrp5, Hhip, Enpp6, Etnppl, Fgfbp3, Agt,
Hba-a1, Pxdc1, Gli1, Scrn1, Nkx2-2, Zfp622, Hmgn2, D130007C19Rik, Tmem204, Fa2h, Atp5po, Stk24, Pdlim4, Selenow, Lrrc17, Hbb-bt, Pipox, Or10ad1, Cep89, Pth1r, Pdgfd, Msrb2, Mog, Zfyve21, Tppp3,
Hbb-bs, Cryab, Dlk1, Efnb3, Bbip1, Ctxnd1, Ncbp2as2, Id4, Echdc1, Actr3b, Acss2, Dusp7, Lama2, Calm3, Gm13590, Gpr37, Hspa2, Nanog, Syndig1, Flrt2, Pcp4, Tmem256, Cxxc5, Fbln5, Mien1,
Nudt18, Gm14253, Mrpl28, Padi2, Nudt9, Cd164l2, Atoh8, Rfesd, Gm20768, Tapbpl, Cby1, Gm10604, Gstm1, Gm16363, Rad18, Trf, Tuba1a, Ntsr2, Plekho1, Tmem150c, Eef1akmt3, Limk2, Gtf2ird1, Fth1
